# CHEMBL1902935

Organism: Homo sapiens
Source: Harmonizome dataset DeepCoverMOA Drug Mechanisms of Action
Set type: drug perturbation
Association: gene-small molecule associations by differential expression of gene following small molecule perturbation
Measurement: protein expression by mass spectrometry

High expression (100):
DNAH12, PREX1, SBSN, DOCK3, AZGP1, IGFN1, EYS, IKZF5, TUB, PAQR7, EEPD1, ZNF189, MACIR, ABCA3, SLC25A37, KMT2B, E2F2, CFAP410, TMEM64, CYB561, NR4A2, DNAH1, PBX3, ORC3, PRRX2,
SHPRH, LMO4, DBNL, MLX, DUOX1, HSPA1L, KCTD17, KLHL21, CCNA1, PCLO, KCTD21, LYSMD3, ZNF395, OSER1, ALG6, R3HDM4, ZNF551, GTF3C6, SH2B3, CFDP1, TNXB, HPS4, BCOR, TSKU, C12orf60,
MGST1, AP1S2, PRUNE2, STRIP2, SLC38A7, STC2, HOXA7, IER3IP1, VSIG10, PIP4P2, PIM1, DTD1, HSP90AB4P, ACSL4, DOP1A, SLC25A26, SESN1, LINS1, HNF4A, HHEX, TPRG1L, ZNF580, SFI1, KHK, AP1S3,
MVB12B, FAM161A, ALPK3, FOXP1, ZNG1A, ZBTB44, TMEM68, SERINC3, SCLT1, SELENBP1, AGTRAP, AURKAIP1, TCEANC2, NPHP1, ARHGAP44, ITGB2, CLGN, ZBED8L, GRB14, MCOLN2, LTBP1, KDM4C, NGFR, NDUFA11, CPEB4

Low expression (100):
- VAV1 (vav guanine nucleotide exchange factor 1)
- SERF2 (small EDRK-rich factor 2)
- FAT4 (FAT atypical cadherin 4)
- PLEKHJ1 (pleckstrin homology domain containing J1)
- FTL (ferritin light chain)
- MROH6 (maestro heat like repeat family member 6)
- IL17RB (interleukin 17 receptor B)
- ZNF449 (zinc finger protein 449)
- DAP (death associated protein)
- THAP3 (THAP domain containing 3)
- MITD1 (microtubule interacting and trafficking domain containing 1)
- NKX2-8 (NK2 homeobox 8)
- JPT1 (Jupiter microtubule associated homolog 1)
- NAA38 (N-alpha-acetyltransferase 38, NatC auxiliary subunit)
- IFI30 (IFI30 lysosomal thiol reductase)
- CCDC57 (coiled-coil domain containing 57)
- CFD (complement factor D)
- RASGRP2 (RAS guanyl releasing protein 2)
- ZMYM5 (zinc finger MYM-type containing 5)
- ZNF337 (zinc finger protein 337)
- FAM13A (family with sequence similarity 13 member A)
- UBL7 (ubiquitin like 7)
- PIP (prolactin induced protein)
- ENTPD2 (ectonucleoside triphosphate diphosphohydrolase 2)
- TPM4 (tropomyosin 4)
- PTPDC1 (protein tyrosine phosphatase domain containing 1)
- PCBD2 (pterin-4 alpha-carbinolamine dehydratase 2)
- KIAA0753 (KIAA0753)
- GON7 (GON7 subunit of KEOPS complex)
- CEP63 (centrosomal protein 63)
- SON (SON DNA and RNA binding protein)
- GPATCH2L (G-patch domain containing 2 like)
- ZNF385B (zinc finger protein 385B)
- NAV2 (neuron navigator 2)
- TRMT2B (tRNA methyltransferase 2B)
- IKBKG (inhibitor of nuclear factor kappa B kinase regulatory subunit gamma)
- ERICH5 (glutamate rich 5)
- BBS9 (Bardet-Biedl syndrome 9)
- PPARD (peroxisome proliferator activated receptor delta)
- MAST3 (microtubule associated serine/threonine kinase 3)
- MAP2K5 (mitogen-activated protein kinase kinase 5)
- ZBTB38 (zinc finger and BTB domain containing 38)
- FADS3 (fatty acid desaturase 3)
- ZNF410 (zinc finger protein 410)
- NCOA1 (nuclear receptor coactivator 1)
- BAIAP2 (BAR/IMD domain containing adaptor protein 2)
- METAP2 (methionyl aminopeptidase 2)
- ZFHX4 (zinc finger homeobox 4)
- UPRT (uracil phosphoribosyltransferase homolog)
- PRSS12 (serine protease 12)
- COA5 (cytochrome c oxidase assembly factor 5)
- PIGX (phosphatidylinositol glycan anchor biosynthesis class X)
- SLC11A2 (solute carrier family 11 member 2)
- PRG4 (proteoglycan 4)
- UNC80 (unc-80 subunit of NALCN channel complex)
- PPP1R2B (PPP1R2 family member B)
- PMF1 (polyamine modulated factor 1)
- KLHL17 (kelch like family member 17)
- HMGN4 (high mobility group nucleosomal binding domain 4)
- PALM3 (paralemmin 3)
- MCEE (methylmalonyl-CoA epimerase)
- CKM (creatine kinase, M-type)
- ARID5B (AT-rich interaction domain 5B)
- PLGRKT (plasminogen receptor with a C-terminal lysine)
- PHLDA3 (pleckstrin homology like domain family A member 3)
- LIME1 (Lck interacting transmembrane adaptor 1)
- PAFAH1B3 (platelet activating factor acetylhydrolase 1b catalytic subunit 3)
- FMNL3 (formin like 3)
- TMSB10 (thymosin beta 10)
- CSTF2 (cleavage stimulation factor subunit 2)
- TPM3 (tropomyosin 3)
- TPM1 (tropomyosin 1)
- NOTCH3 (notch receptor 3)
- NEIL3 (nei like DNA glycosylase 3)
- TAF1C (TATA-box binding protein associated factor, RNA polymerase I subunit C)
- CCDC110 (coiled-coil domain containing 110)
- SRI (sorcin)
- STMN1 (stathmin 1)
- TIMM10 (translocase of inner mitochondrial membrane 10)
- HSBP1 (heat shock factor binding protein 1)
- NFE2L1 (NFE2 like bZIP transcription factor 1)
- GTF2A1 (general transcription factor IIA subunit 1)
- FRMPD3 (FERM and PDZ domain containing 3)
- MCOLN1 (mucolipin TRP cation channel 1)
- TTYH3 (tweety family member 3)
- CR2 (complement C3d receptor 2)
- ZNF805 (zinc finger protein 805)
- AOC1 (amine oxidase copper containing 1)
- ZC3H10 (zinc finger CCCH-type containing 10)
- CNST (consortin, connexin sorting protein)
- TMED1 (transmembrane p24 trafficking protein 1)
- ERH (ERH mRNA splicing and mitosis factor)
- DBI (diazepam binding inhibitor, acyl-CoA binding protein)
- KCTD18 (potassium channel tetramerization domain containing 18)
- C18orf32 (chromosome 18 open reading frame 32)
- CYP4V2 (cytochrome P450 family 4 subfamily V member 2)
- UFC1 (ubiquitin-fold modifier conjugating enzyme 1)
- SYBU (syntabulin)
- BRK1 (BRICK1 subunit of SCAR/WAVE actin nucleating complex)
- SLC27A1 (solute carrier family 27 member 1)

Link: https://pubchem.ncbi.nlm.nih.gov/compound/4880709
